Organism: Homo sapiens
Source: ChEA3 benchmark signatures
Content: genes that go up after a single transcription factor is knocked out, knocked down or overexpressed (GEO study)

Genes (207):
ABCA2, ABCC3, ACADVL, ADAM8, ADAR, ADGRG6, AGO2, AGR2, AGRN, AHNAK, AHNAK2, AKAP12, ALDH1A3, ALS2CL, ANXA1, AREG, ARFGAP3, ATP9A, BIRC6, C3, CCNL2, CDK5RAP3, CEP250, CHD2, CLDN7,
CNOT12, CTNND1, CXCL1, CXCL8, DDX17, DDX60, DKK1, DLG5, DRAP1, DSP, DST, DUSP4, DVL1, DYNC1H1, EEF1A1, EEF1D, EGFR, EP400, EPCAM, EPHA2, ERRFI1, FAT1, FLNA, FLNB, FLNC,
FN1, FST, FTH1, FZR1, GAA, GCN1, GOLGB1, GPR153, GPRC5A, H1-0, HECTD1, HELZ2, HEPHL1, HERC2, HIPK2, HLA-A, HLA-B, HLA-C, HMGA2, HSPG2, HUWE1, IER3, IFI44, IFI44L, IFI6,
IFIT1, IGF2R, IGFBP3, IL1B, INHBA, IRF9, ISG15, ITGA2, ITGA3, ITGB1P1, ITGB4, ITPR3, KIFC2, KMT2A, KMT2D, KRT15, KRT19, KRT7, KRT8, KRT81, KRT86, LAD1, LAMA4, LAMA5, LAMB3,
LAMC2, LENG8, LGALS1, LIF, LPCAT4, LUC7L3, MACF1, MAL2, MAT2A, MDN1, MKI67, MPRIP, MST1R, MT-ATP6, MT-ATP8, MT-CO1, MT-CO2, MT-ND1, MT-ND2, MT-ND3, MT-ND4, MT-ND4L, MT-ND5, MT-ND6, MTATP6P1,
MTRNR2L1, MTRNR2L12, MTRNR2L8, MUC5B, MYC, MYH9, MYO18A, MYOF, NBEAL2, NBPF10, NBPF14, NIBAN2, NOTCH2, NOX5, NUMA1, NUP210, OAS1, OAS2, OAS3, OGT, OVOL2, PARP10, PARP14, PARP9, PIEZO1,
PLAU, PLEC, PRKDC, PRPF8, PRRC2B, PRRC2C, PTHLH, PTPRF, RHPN1, RNF213, RPL21, RPL3, RPL8, RPS11, RPS2, RPS24, RRBP1, SAMD9, SLCO4A1, SLFN5, SLIT2, SLPI, SMAD3, SMG1, SPINT2,
SPTAN1, SPTBN1, SPTSSB, SQSTM1, SRRM2, ST14, STAT1, SYNE2, TANC2, TFRC, THBS1, TLN1, TMEM132A, TNC, TNS3, TOX4, TRIM25, TRIO, TRRAP, TSC22D1, TXNIP, UBR4, UBR5, USP34, USP9X,
VMP1, VPS13D, WASH5P, WNT9A, ZMIZ1, ZNF248, ZSWIM8

Experiment: OVOL2 OE PC3 HUMAN GSE48230 RNASEQ UP
